Set: ACTB
Species: Homo sapiens
Database: Harmonizome dataset LINCS L1000 CMAP CRISPR Knockout Consensus Signatures
Description: actin, beta. This gene encodes one of six different actin proteins. Actins are highly conserved proteins that are involved in cell motility, structure, and integrity. This actin is a major constituent of the contractile apparatus and one of the two nonmuscle cytoskeletal actins. [provided by RefSeq, Jul 2008] (NCBI Entrez Gene Database, 60)
Link: https://ncbi.nlm.nih.gov/gene/60
Set type: gene perturbation
Association: gene-gene associations by differential expression of gene A following perturbation of gene B
Measurement: gene expression by L1000 assay

Increased expression (250):
MYL9, TPM2, ACTG2, IDO1, DES, TGFB1I1, CSRP1, PRDX2, KIF20A, ACTC1, MYBL1, FLNA, TNC, MYH11, PLN, TPM1, SVIL, CNN1, PLCB3, CXCL9, DPYSL3, FIS1, TAGLN, GNA11, HMG20B,
GREM1, LMOD1, SMTN, IGFBP2, WFDC1, ADGRE5, CBS, XPNPEP1, IDH2, CRIP2, AURKB, KANK2, CTBP2, CHKB, RSU1, ILK, FKBP14, RGS5, PDLIM7, ACTN4, MPRIP, KIF18B, PLXND1, PDGFC, SLC7A1,
TPM4, ESR1, LAMA5, CXCL12, PLK1, PDLIM3, PPP1R3C, COL6A2, SORL1, CLIC3, LMNB2, CIRBP, NNMT, PAFAH1B1, AKR7A2, DSTN, GTSE1, LAPTM4B, CEP55, TNS1, POGLUT2, PALLD, CDC42EP3, IMPA2, TARP,
NBEAL2, CD320, NACC2, TXNDC9, CALD1, ANXA6, EHBP1L1, CCNB2, CCL2, SDC2, ABHD17A, MAZ, NKG7, HSPG2, KIF11, BIRC5, MAP7, GZMB, PLOD2, HERPUD1, FZD6, TUBB6, ATP5F1D, SCRIB, CD81,
H1-0, MMP2, TMEM204, DGKZ, NOTCH2NLA, SNX11, SEMA3C, TSPAN4, KCNMB1, ALDOA, ABCA2, AKT1, NOTCH2, FARP1, DVL1, NEIL3, HMGN3, EGLN3, SIAH2, LDOC1, KDM3A, CERK, CPSF1, TCIM, PDGFD,
SYNM, WDR1, P3H4, PRPF4, TRIM28, CAPZB, NXN, TNS3, POTEKP, PRR7, CBR3, WWTR1, ASB9, DLGAP5, OIP5, MICAL2, SPEN, UGT2B17, RAD23A, THOC6, PRUNE2, TGFB1, ID1, MAP3K6, HSPB8,
APOLD1, ALDH1B1, NEK2, FERMT2, UBE2M, STUB1, CAD, H1-10, FHL2, MAPKAPK2, HADHA, TROAP, THBS1, CCL5, INPP5A, SLC2A4RG, LY75, FOXM1, PCP4, NBPF10, EFHD2, EMILIN1, INTS1, KCNE4, LIG1,
VEZF1, KIF23, ZW10, PTMS, KPNA6, TRMT5, MKNK2, CCDC92, PLXNB1, NAV2, RALGDS, FBXO21, VCL, TPI1, CLSTN1, PDE4D, ISOC1, PDLIM5, SMARCA4, CDCA4, COL4A2, P4HB, CHMP6, DIXDC1, ZNF512B,
APMAP, KANK1, RBM38, IFRD2, FBXW4, PTPN3, HNRNPR, IL7R, GLTP, MYOF, WDR6, NBL1, NELFB, AOPEP, PFN1, INPPL1, DAZAP1, HOXC6, ANXA4, EMX2, POLE, CNPY3, LDB3, FSD1, MEIS2,
RRBP1, GPSM2, SPC25, SRP9, L1CAM, TXLNA, RUNX3, ENG, COL18A1, GRINA, LTA4H, TLN1, MPST, TSPO, NPRL2, TOB1, MXI1, NUP85, ECT2, MXRA7, HDAC1, HOOK2, PTPA, PRR14, GZMA

Decreased expression (250):
BAMBI, IFI27, LTF, IFIT1, HSPA1A, S100A9, F3, IFI44L, S100P, SERPINB2, SERPINA5, ITM2A, MX1, KRT19, IFI44, S100A8, TCN1, TUBB2A, HSPA6, MAFB, IRS2, POLR2D, CSTA, NT5E, IFIT3,
GLRX, TNFSF10, RGL1, IL1RN, AKR1C2, SERPINA1, CFB, ALOX5, PEG3, CXCL8, AFP, FGG, H1-2, GCNT3, C1S, HMOX1, ABLIM1, BEX4, TM4SF1, FCGBP, AQP3, SERPINA3, ISG15, LY96, KLF4,
FABP5, ARHGEF6, ABCA1, INAVA, HSPH1, S100A7, F5, LMO2, GPRC5A, CCL20, MAF, SLC2A3, RELN, CLTB, TACSTD2, FRZB, CTSH, SOX9, AGT, VNN1, MUC5AC, SLC2A10, APOD, TSPAN8, AKR1C3,
ALDH1A3, CHI3L2, CXCR4, CLDN10, HSPE1, SCGB2A2, REEP5, C3, SSBP2, ATP5MJ, GAS7, IFI6, AKAP12, CDO1, TGFBR3, ADM, LCN2, PLIN2, MX2, STS, MAL, KLK10, ADH1B, SLC7A7, KYNU,
DCLK1, FGB, G0S2, FTH1, PLAAT4, SPTBN1, PRNP, ABCA8, SPR, RCBTB2, ARMCX1, OAS2, FXYD3, GABRP, OAS1, TSPAN1, S100A12, XIC, FEZ1, CXCL1, ABHD4, MAGEA3, NAV3, DCN, ASS1,
PLK2, ZIC1, SLPI, HS2ST1, KMO, CD69, BMP4, IFIT2, MAN1C1, SERPINF1, GALC, FGF1, PPP1R15A, H2BC12, PLAAT3, USP18, ENC1, HSD17B2, PITX3, BACH2, ANXA1, H2BC5, FMO4, PI3, BTG2,
DNAJA1, NAMPT, CAPN3, ISG20, IL1R2, MORC4, H2AC6, AK4, BEX1, DUSP10, OXA1L, ACKR3, RARRES1, IRF7, CES1, CRYAB, COBL, SLC35G2, RNF128, CYP26B1, GPC3, DEFB1, KCTD12, BCAS1, COG7,
PNMA2, GPR183, PENK, PDZK1IP1, FLRT2, KLK6, AKR1C1, TSPAN31, PPIF, ABAT, IGFBP6, RARRES2, RBKS, SP110, SYT1, APOA2, CANT1, STEAP1, TMC5, UBE2L6, RALA, ALDH7A1, AHSG, GPRASP1, GPRC5B,
S100A14, SLC16A2, ALOX5AP, STAT1, ADAM10, PCNA, TOPORS, CRELD2, SLC1A3, NKX3-1, HERC6, GMFG, MT1F, GRK5, VSNL1, CROT, DNAJB1, FCGRT, OASL, PTPRN2, DNAJB9, SNCAIP, CTBS, SYNE3, SV2B,
C1orf115, GUCY2C, MRPL18, EFHD1, ZC3H12A, PTGER4, FMO1, TMEM176A, MYBPC1, CTTN, HS3ST1, MUC5B, ACOX2, ATP6V1F, TLE1, RIGI, FGA, PLBD1, CHST15, ANG, LCP2, MBNL2, CD83, CAMK2N1, ELL2
